Organism: Homo sapiens
Source: Enrichr library RNAseq Automatic GEO Signatures Human
Set type: genes differentially expressed between conditions of a GEO RNA-seq study

Up-regulated or higher (250):
ABCG2, ABR, ACACA, ACAT2, ACLY, ACTB, ACTG1, ADAMTS15, ADSL, AFAP1L2, AGR2, AHNAK, ALDOA, ALDOC, ALYREF, ANK1, ANTXR1, AP3B1, ARID5B, ARRB1, BLTP2, BMPR2, BRI3BP, CACNG4, CALR,
CAPN1, CCNB1, CCT3, CCT5, CCT6A, CD24, CDK2AP1, CDKN2C, CHAF1A, CHD4, CHDH, CKB, CNN2, COX7B, CPT1A, CSE1L, CTDSP1, CUEDC1, DAG1, DBI, DCAF6, DDB1, DHCR24, DHFR, DHX9,
DKK1, DNAJA1, DNMT1, DPP3, DPY19L1, E2F1, EBP, EIF4G2, EIF5, ENO1, EPHB4, ERGIC1, EWSR1, EXOSC10, EZR, FAAP100, FADS1, FADS2, FASN, FAT1, FDFT1, FDPS, FKBP4, FOXM1, FUS,
GALNT10, GNE, GPI, GPRC5A, HAPLN3, HCFC1, HMGCR, HNRNPA2B1, HNRNPAB, HNRNPK, HNRNPM, HOXC10, HOXC13, HSP90AA1, HSPA8, HSPE1, HSPH1, IDH2, IDH3B, IDI1, INSIG1, IPO9, JADE2, JCAD, JUP,
KARS1, KIRREL1, KRT18, KRT19, KRT8, KTN1, LDHA, LGALS8, LIPG, LLGL2, LMNB1, LPCAT2, LPIN1, LRRK1, LSS, LXN, MAGED1, MALL, MCM2, MCM3, MCM4, MCM5, MCM6, MDGA1, MELK,
MFSD1, MLEC, MLXIP, MOV10, MRPL23, MSH2, MT-CYB, MVD, MVK, MXD4, MXRA5, MYBL2, MYD88, MYO1B, NACC2, NCAPH, NCLN, NCOA2, NDUFB10, NEU1, NR2F1, NUAK1, NUCLEOLIN, NUDC, NUP205,
OSMR, PAICS, PCDH18, PCDH7, PCNA, PCYOX1, PCYT2, PDE5A, PDHB, PDIA3, PEG10, PERP, PGAM1, PGD, PGK1, PINK1, PKM, PLS3, POLE, PPIA, PPL, PRDX3, PRDX6, PRKAR1B, PRKDC,
PRSS23, PSMD1, PSMD2, PSMD4, RASL11A, RASSF7, RBBP4, RBM3, RECQL4, RPS26, RRBP1, RRM1, S100A10, S100A4, SCARB1, SCD, SEMA3C, SEMA3F, SFN, SFPQ, SHMT1, SLC25A1, SLC2A6, SLC38A1, SLC4A11,
SLC5A3, SMC1A, SNF8, SNRNP25, SPAG5, SPATS2L, SPDL1, SQLE, SRRT, SRSF2, SRSF3, STAG1, STEAP3, STIP1, STRA13, SYTL2, TAGLN2, TBCD, TFDP1, TFRC, TGM2, TIMELESS, TK1, TM4SF18, TNS3,
TOMM5, TOPBP1, TPI1, TRIP12, TRPA1, TTYH3, TUBA1A, TUBA1B, TUBB, TUBB3, TUBB6, TYMS, UBA1, UBTF, UGDH, UHRF1, UNC5C, UTRN, VCP, VWA1, XRCC5, XRCC6, ZMYM4, ZWILCH, ZWINT

Down-regulated or lower (250):
AARS1, ABL2, ABLIM3, ACAD11, ACBD4, ACP7, ADAM17, ADAMTSL4, ADGRG1, ADM, AKIRIN2, AKNA, AMD1, APBB2, AREG, ARF6, ARHGAP32, ARHGEF2, ARRDC4, ASB1, ASNS, ASPH, ASS1, AXL, BAIAP3,
BCL10, BCL2L1, BEX2, BMP6, BNIP3L, BRD4, BRI3, BRSK1, BTG1, BUD23, C11orf68, C1orf52, CACNG6, CACNG7, CBX4, CCDC85B, CCL5, CCN1, CCN2, CCPG1, CD59, CD68, CDCP1, CEBPB, CIB1,
CIRBP, CLGN, CLMN, CSNK1A1, CSNK1E, CSNK2A1, CX3CL1, DDIT3, DDIT4, DGKD, DRAP1, DUSP5, DUSP8, ECI1, EEIG1, EGR1, EID2, EID2B, EIF1, ENTPD6, EPHA2, EREG, ERN1, ERRFI1, ETS1,
ETV5, FAM24B, FEZ2, FHL1, FKBP10, FLNC, FOSB, FOSL1, FTH1, FTL, GAA, GABARAPL1, GADD45A, GADD45B, GATAD1, GDF15, GFPT1, GOLGA2P10, GOLGA2P7, GOLGA6L9, GOLGA8B, GOT1, GPAT3, GPCPD1, GPRASP1,
GTF2A1, GTPBP2, H1-0, H1-10, HES4, HES7, HMGA1, HMOX1, HNRNPH3, HSPA5, ICAM5, IDS, IER5L, IRS2, ISCU, ISG20, ITGA3, ITPR3, JUN, LAMP3, LARP6, LIF, LIMD1, LONP1, LTBP4,
MAFF, MAP1LC3A, MAP1LC3B, MAP3K10, MARF1, MCL1, MCRIP1, MERTK, MKNK2, MMP24OS, MOSMO, MRPS10, MTRNR2L12, MYC, MYEOV, MYO15B, NARS1, NIBAN1, NIT1, NKX6-2, NR1D1, NRIP3, NT5E, OCIAD2, OGT,
OSCAR, PABPC1L, PAK1, PCK2, PDCD4, PER1, PFDN2, PHGDH, PHLDA1, PIM3, PLAC8, PLAU, PLCH2, PLD3, PLTP, PPP1R15A, PPP1R35, PRAG1, PRKAB2, PRKACB, PRKCG, PSAP, PSAT1, PYCR1, PYGB,
RAB39B, RBCK1, RHOB, RNF19B, RP11-437B10.1, RP11-958N24.1, RPS6KA2, RRAS, RTN4, SARS1, SASH1, SAT1, SEMA4B, SEMA6B, SEPHS2, SERPINE1, SESN2, SFRP1, SH2D5, SLC1A5, SLC20A1, SLC25A36, SLC3A2, SLC4A7, SLC7A11,
SLC7A5, SLFN5, SMIM29, SMOX, SNAPC1, SNHG32, SOCS3, SOD2, SOX9, SPIRE1, SPNS2, SPRY4, SQSTM1, SRXN1, STX16, SUMF2, SYNE3, SYT1, TBC1D20, TCEA1, THBD, TIPARP, TMC7, TMEM158, TMEM41B,
TNFAIP2, TNFRSF10B, TRIB3, TRIM25, TSTD1, TXNDC12, TXNIP, TXNRD1, UAP1, UBALD2, UBE2H, UGCG, ULK1, UPP1, USP36, VEGFA, VEZF1, VGF, VHL, WARS1, WDR27, WSB1, ZCCHC9, ZFAND1, ZNF185

Gene list: Ythdf2 Inhibits Gastric Foxc2 GSE162004 1
Study: GSE162004
